DCUN1D5
Homo sapiens, CM4AI KOLF21J CRISPRi Gene Perturbation Atlas, Harmonizome

Up-regulated genes (232):
ELOA, SEPTIN2, CPO, TMPRSS12, ERVV-2, C1orf146, ARHGEF15, ASB11, TNFAIP8, RTN4RL1, INSYN1, SIRPB2, PLK4, NUCB1, TSSK1B, FOXI3, SCRT1, H2BW2, SLC5A7, KLK5, CD28, CCN5, STK39, SLC22A2, TWIST1,
TAS2R19, CCDC42, MYBPC3, CD80, FOSB, KCNA7, RERGL, GUCY1A1, C16orf54, MSANTD1, SIGLEC1, S100P, TMEM31, TUBB8, CYP4F22, TXLNB, ARC, PCDHGA7, GATA5, MATN2, ZNF32, KHDC3L, TRIM55, STOML3, CSAG3,
MSANTD5, UCP3, ETF1, PRTN3, ADAT3, CAMK2A, RASSF8, LOC124903233, MARCO, IL1B, DUSP29, OPCML, TNS2, MS4A14, PRF1, CLEC19A, NUTM2B, DGCR6, BAAT, GPR149, SIL1, NWD2, MINDY4B, PRR4, KCNF1,
WFDC8, ABCA13, NCALD, FSIP2, PLPP4, SLC11A1, NIPAL4, KLRF1, TNFRSF6B, IFIT1B, LRRC46, NTN5, MUC5AC, CABP5, SLC5A11, TLE6, CD22, MLC1, EXTL1, RMI1, ARHGAP15, FGD2, KLRK1, LONRF2, REP15,
FRS3, EXOSC10, ERFE, OR2AT4, IL5, PAXIP1, S100A5, SYTL4, C22orf31, PTK6, PSMA8, UBQLNL, GOLGA6A, SCAI, DERPC, SLC22A8, RUFY2, TTF2, PDE4C, C10orf105, SCNN1B, LYSMD1, C8orf82, B3GNT4, DSPP,
EPPIN, ROPN1B, RGS4, LCT, DYRK3, CLCF1, THTPA, VPREB3, SMYD3, SERPINA12, VWA3B, SH2D1B, BHLHA15, PLA2G4E, AQP7, VGLL4, TMEM235, COMMD2, H2BC8, SELPLG, KMO, ABCA10, LPAR5, ELAVL4, PCDHGA9,
NOTUM, IFT70A, EFCAB12, PTGER3, SAMD4A, ZNF99, OR1A1, NOTCH2NLB, SH3TC2, LOC122539214, GMFG, TTC22, PPP1R12A, CXCR4, RAP2A, EFNA1, RASGRP3, EPX, CDKN1A, IGFL2, ERVW-1, KLHL35, ALOXE3, CHRFAM7A, MAP3K19,
SLC40A1, ZNF324B, SIX2, ITIH3, RNASE9, KCNK15, APLP1, WDR47, TGM2, DCAF12L2, SHCBP1L, SAMD11, MR1, IMPG1, NUPR1, ZNF273, ACRBP, TNFRSF9, CDH10, C9, NPIPA3, RAMACL, TGM4, C1QTNF1, STMND1,
ALDH1A3, ZNF395, RAB7B, ABCA9, NXPH3, PLIN4, RTEL1, ISL2, NKPD1, PGAM4, GYS2, GDA, SERPINE3, OTUD6A, KIAA0825, KLHL1, TRPC7, ZNF396, HMGCS2, TM4SF19, TREML1, PCDHGB3, TRMT6, C6orf163, MAPK8IP3,
ZCCHC12, IP6K3, TM4SF20, NRBP1, SLC8B1, TMIGD3, ANKRD60
